CRCGN015_MCF10A.TP53.M_24H:I08
Homo sapiens, Harmonizome dataset Carcinogenome Chemical Perturbation Carcinogenicity Signatures

phenformin 33.49 um perturbation at 24 h in MCF10A.TP53.M (Carcinogenome)

Set type: small molecule perturbation
Association: gene-small molecule perturbation associations by differential expression of gene following small molecule perturbation
Measurement: gene expression by L1000 assay

Increased expression (22):
HOXA5 E2F2 SSBP2 NUDT9 NRIP1 ACAA1 DCUN1D4 EPN2 PECR SATB1 CLNS1A AAMDC SDHB PKN1 RSF1 AKAP10 NARS2 HBA1 OXCT1 EMSY P2RY2 RHOC

Decreased expression (22):
TES, CHIC2, CDK4, CYCS, CIAPIN1, DSG2, METTL1, SGK1, EEF1AKMT3, TSPAN31, HLA-DMB, CD83, HCCS, SLCO4A1, TMEM248, KRT14, PALM2AKAP2, TSFM, USP36, DNAJC11, CISD1, CCDC86
